Organism: Homo sapiens
Source: Enrichr library LINCS L1000 Chem Pert
Set type: genes differentially expressed after treatment with a drug or compound
Resource: https://clue.io/

Up-regulated or higher (6):
AURKA, BAHD1, COPZ2, GABRA4, NOS3, ZNF821

Down-regulated or lower (11):
- TANC2 (tetratricopeptide repeat, ankyrin repeat and coiled-coil containing 2)
- DCSTAMP (dendrocyte expressed seven transmembrane protein)
- ALX1 (ALX homeobox 1)
- HFE (homeostatic iron regulator)
- PRKCI (protein kinase C iota)
- OPLAH (5-oxoprolinase, ATP-hydrolysing)
- ADAM20 (ADAM metallopeptidase domain 20)
- ANK2 (ankyrin 2)
- ABR (ABR activator of RhoGEF and GTPase)
- PPP2R5D (protein phosphatase 2 regulatory subunit B'delta)
- TALDO1 (transaldolase 1)

Gene list: CPC001 PC3 24H-prostaglandin e2-10.0
